CRCGN009_HEPG2_24H:O20
Homo sapiens, Harmonizome dataset Carcinogenome Chemical Perturbation Carcinogenicity Signatures

2-[(1,1,2,2-tetrachloroethyl)sulfanyl]-3a,4,7,7a-tetrahydro-1h-isoindole-1,3(2h)-dione 10.42 um perturbation at 24 h in HEPG2 (Carcinogenome)

Set type: small molecule perturbation
Association: gene-small molecule perturbation associations by differential expression of gene following small molecule perturbation
Measurement: gene expression by L1000 assay

Increased expression (148):
CDPF1 HSPA1A LCN2 CBR1 ABHD4 CNPY3 RRAGA SQOR INPP1 LRP10 TBPL1 CGRRF1 NOTCH1 TOMM34 GPER1 H2BC12 FOSL1 TUBB6 ATP11B DFFA SATB1 KIFBP EGR1 P4HTM IER3
CIAO3 SQSTM1 BAMBI CXCR4 TIMP2 POLD4 SMAD3 NR1H2 SERPINB2 KLHL21 ARID5B TERF2IP PEX11A EPN2 ALAS1 ADRB2 HEBP1 ASCC3 MEST TXNRD1 UBE2L6 NOL3 CRIPT SLC35F2 PRR15L
AMOTL2 RAB21 FRS2 TIPARP RRS1 TMSB10 GBE1 BZW2 CTSD CLPX CAB39 RTL8A SCAND1 RNF115 RBKS EDN1 SNIP1 GADD45B PRTN3 DCUN1D4 ZFP36 SAR1B ATP6V1D CYP4F11 MAP7D1
MLLT11 EFNB1 FASTKD5 IFNAR1 ARID4B MAT2B GADD45A MVP LYRM1 SMNDC1 MAP1S TEX10 KHDRBS2 AREL1 IL4R UTP11 AP1G1 KCNK1 BAG3 CIAO2B TSPAN3 ELANE XPNPEP1 SERPINB8 FEZF2
DCTN3 GPC1 MRPS10 ZYX SLC75A1 SNX7 H2AC6 HSPBAP1 RIN2 DYRK4 PHACTR1 MYOF SUPV3L1 RGPD1 MNAT1 RAB11FIP1 UNC13A EPHA2 RAI14 TERF2 RUSC2 CDIP1 BET1 LOC122526780 MON1B
SLC19A3 APMAP HSPA1B SOCS2 CTNNAL1 EIF2B3 TRIB1 EHD2 UBE2H TBP GOLT1B NCS1 SMURF1 ATP8B4 KDM5A ZNF358 AZU1 MRPS15 EXOC5 MCFD2 MS4A3 JUN LACTB2

Decreased expression (156):
SLC7A5, ZNF586, TCTN1, IDH1, PLEKHJ1, IARS2, RPS4Y1, LAP3, FGFR4, CASP7, PSRC1, PROS1, ERBB2, PYCR1, CCNB1, LOC124907782, ZW10, KLHDC2, CNDP2, C5, AKAP8, CSK, RFC2, PGM1, DAG1,
FBXL12, PHGDH, ENOPH1, PCK2, TOP2A, HMGCR, TLR4, ST6GALNAC2, ACAA1, MLEC, CCNA2, B4GAT1, MYBL2, CCDC86, HYOU1, AARS1, HMGCS1, NT5DC2, ISOC1, LBR, GNAS, INTS3, ZNF318, AURKB, CEBPA,
TCERG1, PCCB, NIPSNAP1, ABCB6, MAP3K4, DNMT3B, KDELR2, CHMP4B, PPP2R3C, RGS2, GAA, SERPIND1, SHFL, CPZ, TLCD3A, ECH1, SUV39H1, ITIH2, C2CD5, ARFIP2, ZNF443, SLC5A6, LRPAP1, C1R, MTA1,
SLC37A4, RBM6, AMBP, HSD17B11, ZNF266, ZNF587B, ASGR1, SOAT2, GCH1, GALE, ZNF134, LRIG1, PEG3, LIME1, ANOS1, HADH, CDK4, NCK2, ZNF419, CDK1, RSU1, PXMP2, MARS1, PRPSAP1, MAP4K4,
AKR7A2, DCP2, COPZ1, ZBED1, CHFR, SYNE2, STK25, PTK6, TAGLN, PLK1, SERPINF1, URB2, LIN28A, ZNF559-ZNF177, ASAH1, BIRC5, TRAP1, RAB26, ALDOC, HMOX1, USP7, CCNB2, GYG2, SIRAL2, MPHOSPH9,
AURKC, TATDN2, APOH, TARBP1, MIS18BP1, STMN1, CD3D, TEAD4, CHST2, PYGL, NSMCE4A, CALB1, FGFR3, GFUS, NOD2, FTCD, PACSIN3, HMGCS2, LCK, RHOH, TMEM97, NCAPD2, FCN1, KCTD7, NNT,
PLBD1, HAPSTR1, PBX3, CASC3, CEACAM5, VAV3
